Organism: Homo sapiens
Source: Harmonizome dataset LINCS L1000 CMAP Chemical Perturbation Consensus Signatures
Set type: small molecule perturbation
Association: gene-small molecule associations by differential expression of gene following small molecule perturbation
Measurement: gene expression by L1000 assay

Increased expression (43):
HS2ST1, EMILIN2, SUZ12, SLC2A6, RHOT1, KDELR2, ARHGEF10L, CTSZ, TCFL5, GPR88, DPEP1, DECR1, MCTP1, ZDHHC6, LRRFIP2, GBP2, NSF, CLTC, INTS7, ARID3A, BMAL2, TLR4, SLC4A1AP, MAPKBP1, CCT6B,
PTPRO, ETV1, ZNF804A, DRAP1, MAPKAPK2, SDC4, ABCF1, INPP5A, SLCO4A1, MAD1L1, NAPA, DERA, CDCP1, CLPB, SRC, PARVB, SPI1, FEM1B

Decreased expression (59):
- SYNGR3 (synaptogyrin 3)
- TBP (TATA-box binding protein)
- CRYGD (crystallin gamma D)
- TCP10L (t-complex 10 like)
- CEP43 (centrosomal protein 43)
- RHBG (Rh family B glycoprotein)
- MTR (5-methyltetrahydrofolate-homocysteine methyltransferase)
- ZBTB7C (zinc finger and BTB domain containing 7C)
- NUP43 (nucleoporin 43)
- PGAM1 (phosphoglycerate mutase 1)
- HERC4 (HECT and RLD domain containing E3 ubiquitin protein ligase 4)
- INE1 (inactivation escape 1)
- CAVIN2 (caveolae associated protein 2)
- CD28 (CD28 molecule)
- STUB1 (STIP1 homology and U-box containing protein 1)
- DNAH2 (dynein axonemal heavy chain 2)
- TCTA (T cell leukemia translocation altered)
- TNFRSF13B (TNF receptor superfamily member 13B)
- ITIH2 (inter-alpha-trypsin inhibitor heavy chain 2)
- PRORP (protein only RNase P catalytic subunit)
- WRNIP1 (WRN helicase interacting protein 1)
- MYL7 (myosin light chain 7)
- ABCG4 (ATP binding cassette subfamily G member 4)
- CCNA2 (cyclin A2)
- SDK2 (sidekick cell adhesion molecule 2)
- ACYP1 (acylphosphatase 1)
- DYNC2H1 (dynein cytoplasmic 2 heavy chain 1)
- PTPRG (protein tyrosine phosphatase receptor type G)
- GVINP1 (GTPase, very large interferon inducible pseudogene 1)
- TRPV6 (transient receptor potential cation channel subfamily V member 6)
- ARID4B (AT-rich interaction domain 4B)
- NKX2-2 (NK2 homeobox 2)
- AVP (arginine vasopressin)
- MOGAT2 (monoacylglycerol O-acyltransferase 2)
- ID4 (inhibitor of DNA binding 4)
- TMX2 (thioredoxin related transmembrane protein 2)
- VSX1 (visual system homeobox 1)
- IL2RB (interleukin 2 receptor subunit beta)
- VEGFD (vascular endothelial growth factor D)
- MMP13 (matrix metallopeptidase 13)
- GNLY (granulysin)
- HHAT (hedgehog acyltransferase)
- ATP5PO (ATP synthase peripheral stalk subunit OSCP)
- SOX17 (SRY-box transcription factor 17)
- USB1 (U6 snRNA biogenesis phosphodiesterase 1)
- CROT (carnitine O-octanoyltransferase)
- ABHD6 (abhydrolase domain containing 6, acylglycerol lipase)
- TSPAN5 (tetraspanin 5)
- DPAGT1 (dolichyl-phosphate N-acetylglucosaminephosphotransferase 1)
- CYP4B1 (cytochrome P450 family 4 subfamily B member 1)
- HINT1 (histidine triad nucleotide binding protein 1)
- AKR1B10 (aldo-keto reductase family 1 member B10)
- PART1 (prostate androgen-regulated transcript 1)
- MIS18BP1 (MIS18 binding protein 1)
- MYL10 (myosin light chain 10)
- MYDGF (myeloid derived growth factor)
- PPIF (peptidylprolyl isomerase F)
- CX3CR1 (C-X3-C motif chemokine receptor 1)
- DSP (desmoplakin)

Gene set: BRD-K90239051
